Organism: Homo sapiens
Source: Harmonizome dataset NIBR DRUG-seq U2OS MoA Box Gene Expression Profiles
Set type: drug perturbation
Association: gene-drug perturbation associations by differential expression of gene following drug perturbation
Measurement: gene expression by RNA-seq

Increased expression (3):
PPDPF, COPZ1, PGP

Decreased expression (23):
- SNAPC4 (small nuclear RNA activating complex polypeptide 4)
- TM4SF1 (transmembrane 4 L six family member 1)
- STARD8 (StAR related lipid transfer domain containing 8)
- TENT4A (terminal nucleotidyltransferase 4A)
- PLAT (plasminogen activator, tissue type)
- SLC7A8 (solute carrier family 7 member 8)
- ORAI1 (ORAI calcium release-activated calcium modulator 1)
- RNF7 (ring finger protein 7)
- TXNDC11 (thioredoxin domain containing 11)
- GNL3 (G protein nucleolar 3)
- NSUN2 (NOP2/Sun RNA methyltransferase 2)
- PRRC2B (proline rich coiled-coil 2B)
- B4GAT1 (beta-1,4-glucuronyltransferase 1)
- NFKBIA (NFKB inhibitor alpha)
- MAGED1 (MAGE family member D1)
- VTA1 (vesicle trafficking 1)
- SLC39A4 (solute carrier family 39 member 4)
- RFC5 (replication factor C subunit 5)
- NADK2 (NAD kinase 2, mitochondrial)
- MIMS1 (mitochondrial inner membrane structural 1)
- HINT3 (histidine triad nucleotide binding protein 3)
- CCT6A (chaperonin containing TCP1 subunit 6A)
- PNMA1 (PNMA family member 1)

Gene list: CC-04-YT10_1uM
Dose=1uM (Novartis)
